Set: BRD-K64800655_HY-11001_ASC_24.0_h_10.0_um
Species: Homo sapiens
Database: Harmonizome dataset LINCS L1000 CMAP Signatures of Differentially Expressed Genes for Small Molecules
Set type: small molecule perturbation
Association: gene-small molecule associations by differential expression of gene following small molecule perturbation
Measurement: gene expression by L1000 assay

Increased expression (107):
- 1060P11.3
- ADGRF5 (adhesion G protein-coupled receptor F5)
- ALB (albumin)
- ALDH5A1 (aldehyde dehydrogenase 5 family member A1)
- ALDH6A1 (aldehyde dehydrogenase 6 family member A1)
- ALDOB (aldolase, fructose-bisphosphate B)
- ANOS1 (anosmin 1)
- APLNR (apelin receptor)
- AQP1 (aquaporin 1 (Colton blood group))
- ARL4C (ARF like GTPase 4C)
- BLNK (B cell linker)
- BTG3 (BTG anti-proliferation factor 3)
- CA2 (carbonic anhydrase 2)
- CADM1 (cell adhesion molecule 1)
- CAMK2N1 (calcium/calmodulin dependent protein kinase II inhibitor 1)
- CCND2 (cyclin D2)
- CD24 (CD24 molecule)
- CD48 (CD48 molecule)
- CD86 (CD86 molecule)
- CDC42 (cell division cycle 42)
- CDC5L (cell division cycle 5 like)
- CDH1 (cadherin 1)
- CEACAM6 (CEA cell adhesion molecule 6)
- CEACAM7 (CEA cell adhesion molecule 7)
- CEP70 (centrosomal protein 70)
- CES2 (carboxylesterase 2)
- CKB (creatine kinase B)
- CLC (Charcot-Leyden crystal galectin)
- CLCA4 (chloride channel accessory 4)
- CLEC2B (C-type lectin domain family 2 member B)
- COL11A1 (collagen type XI alpha 1 chain)
- COL1A1 (collagen type I alpha 1 chain)
- COL4A5 (collagen type IV alpha 5 chain)
- COL6A1 (collagen type VI alpha 1 chain)
- CPE (carboxypeptidase E)
- CTSZ (cathepsin Z)
- CXADR (CXADR cell adhesion molecule)
- DDC (dopa decarboxylase)
- DEFA4 (defensin alpha 4)
- DLX2 (distal-less homeobox 2)
- EDNRA (endothelin receptor type A)
- EIF5A (eukaryotic translation initiation factor 5A)
- ELANE (elastase, neutrophil expressed)
- ENTPD1 (ectonucleoside triphosphate diphosphohydrolase 1)
- EXPH5 (exophilin 5)
- F11R (F11 receptor)
- FN1 (fibronectin 1)
- FRZB (frizzled related protein)
- GAGE3
- GBP1 (guanylate binding protein 1)
- GLIPR1 (GLI pathogenesis related 1)
- GLT8D2 (glycosyltransferase 8 domain containing 2)
- GM2A (ganglioside GM2 activator)
- GPR37 (G protein-coupled receptor 37)
- GUCY1A1 (guanylate cyclase 1 soluble subunit alpha 1)
- HDGFL3 (HDGF like 3)
- HLA-DQA1 (major histocompatibility complex, class II, DQ alpha 1)
- HLA-DQB1 (major histocompatibility complex, class II, DQ beta 1)
- HSPA13 (heat shock protein family A (Hsp70) member 13)
- ID1 (inhibitor of DNA binding 1)
- ID3 (inhibitor of DNA binding 3)
- IGFBP5 (insulin like growth factor binding protein 5)
- KRT13 (keratin 13)
- KRT4 (keratin 4)
- LRRC17 (leucine rich repeat containing 17)
- MAN2A1 (mannosidase alpha class 2A member 1)
- MEIS2 (Meis homeobox 2)
- MICAL2 (microtubule associated monooxygenase, calponin and LIM domain containing 2)
- MMP12 (matrix metallopeptidase 12)
- MMP9 (matrix metallopeptidase 9)
- MS4A3 (membrane spanning 4-domains A3)
- MXI1 (MAX interactor 1, dimerization protein)
- MXRA5 (matrix remodeling associated 5)
- NCAM1 (neural cell adhesion molecule 1)
- NID1 (nidogen 1)
- NLRP2 (NLR family pyrin domain containing 2)
- OLFM4 (olfactomedin 4)
- PBX3 (PBX homeobox 3)
- PDGFD (platelet derived growth factor D)
- PEG10 (paternally expressed 10)
- PRKCI (protein kinase C iota)
- PRR15L (proline rich 15 like)
- PRTN3 (proteinase 3)
- PTGER4 (prostaglandin E receptor 4)
- PTPRO (protein tyrosine phosphatase receptor type O)
- RAB11FIP1 (RAB11 family interacting protein 1)
- RCBTB2 (RCC1 and BTB domain containing protein 2)
- REG1A (regenerating family member 1 alpha)
- RGS5 (regulator of G protein signaling 5)
- SCNN1A (sodium channel epithelial 1 subunit alpha)
- SDC2 (syndecan 2)
- SEMA3C (semaphorin 3C)
- SERPINA1 (serpin family A member 1)
- SESN1 (sestrin 1)
- SFRP4 (secreted frizzled related protein 4)
- SOCS2 (suppressor of cytokine signaling 2)
- STC1 (stanniocalcin 1)
- SULF1 (sulfatase 1)
- TKTL1 (transketolase like 1)
- TPD52 (tumor protein D52)
- TREM2 (triggering receptor expressed on myeloid cells 2)
- TSPAN7 (tetraspanin 7)
- UBQLN2 (ubiquilin 2)
- VAMP8 (vesicle associated membrane protein 8)
- WT1 (WT1 transcription factor)
- ZBED2 (zinc finger BED-type containing 2)
- ZNF586 (zinc finger protein 586)

Decreased expression (170):
LGALS3BP, EIF1AY, FAR2, CCND3, RGS2, ATF5, TIMP4, EEF1D, UBE2S, STOM, ATP6V0E1, MID1IP1, KRT14, PCNA, DDIT4, LTF, SRPX, XPO1, PSMB8, TXLNA, CLTC, TIMM17B, ACACA, G3BP1, GADD45B,
IDI1, KDM5D, PTX3, RRBP1, TUBB4B, APOD, SORBS3, VGLL4, MID1, ELOVL6, GLRX, BTBD3, LAT2, SLC16A7, SYNM, UCHL1, CRIP1, PROM1, CYB5A, BNIP3, S100B, ABL1, PSMG1, NRN1, CDK2AP1,
CEBPA, AKR1B1, SEPTIN9, GHR, TLCD3A, XBP1, CTTN, CCND1, LPGAT1, IMPDH2, TPM2, JAK1, ALCAM, MVP, CNP, HMGCS1, SCD, HSPA8, GNE, ME1, AKR1C1, MAP3K4, SREBF1, PACSIN2, ADIPOQ,
DEPP1, AKR1C3, ZMYM2, TLE1, CAVIN3, UBE2C, TSC22D3, NME4, COPB2, FADS2, CTPS1, RTCB, AKR1C2, RPS27L, AATF, PIP, PDHX, TRAPPC3, CCNB2, AGTR1, LRIG1, CASP7, ARFIP2, FLG, CDC25B,
BLVRA, CALML5, PHYH, DUSP1, DDX3Y, GLOD4, PFKP, SYNCRIP, PWP1, ARHGEF2, PNP, ADGRG2, CLTA, TRAM2, SLC1A1, CD36, SQSTM1, PANK2, FASN, PPARG, IL1R2, DUSP6, TBC1D16, GAS1, ASPH,
AACS, LEPR, RBCK1, HPGD, TFPI, PLAAT3, ATP5MC2, ITGA7, CD59, PMP22, CDC20, WASHC4, TSPAN14, ACACB, TUBB, HOXA10, IGFBP6, RPS4Y1, NMI, ACLY, SKIC2, MRPL12, CHRDL1, PCOLCE2, FABP7,
HOOK2, SLC16A3, PLCXD1, RASA1, PITPNB, RPL36AL, FADS1, SUPT16H, GDF15, H3-3B, ALDH1A1, TSKU, BUB3, NPY1R, HMOX1, ACSL1, DNAJA1, RCN1, YBX3, NNMT
